Organism: Homo sapiens
Source: Enrichr library LINCS L1000 Chem Pert
Set type: genes differentially expressed after treatment with a drug or compound
Resource: https://clue.io/

Up-regulated or higher (55):
- OLFML2B (olfactomedin like 2B)
- CRY2 (cryptochrome circadian regulator 2)
- TMEM258 (transmembrane protein 258)
- ERGIC3 (ERGIC and golgi 3)
- EP300 (EP300 lysine acetyltransferase)
- HLF (HLF transcription factor, PAR bZIP family member)
- PRX (periaxin)
- CD81 (CD81 molecule)
- DDX60 (DExD/H-box helicase 60)
- FN1 (fibronectin 1)
- SMC1A (structural maintenance of chromosomes 1A)
- CGGBP1 (CGG triplet repeat binding protein 1)
- SPINK2 (serine peptidase inhibitor Kazal type 2)
- CLCNKB (chloride voltage-gated channel Kb)
- PHGDH (phosphoglycerate dehydrogenase)
- LOXL1 (lysyl oxidase like 1)
- SSTR3 (somatostatin receptor 3)
- ERC2 (ELKS/RAB6-interacting/CAST family member 2)
- ATP6V1E1 (ATPase H+ transporting V1 subunit E1)
- RHOV (ras homolog family member V)
- POLR3F (RNA polymerase III subunit F)
- CRTC3 (CREB regulated transcription coactivator 3)
- ALDH3A1 (aldehyde dehydrogenase 3 family member A1)
- SLC38A7 (solute carrier family 38 member 7)
- ALDOB (aldolase, fructose-bisphosphate B)
- ANKRD12 (ankyrin repeat domain 12)
- B3GALT1 (beta-1,3-galactosyltransferase 1)
- MELK (maternal embryonic leucine zipper kinase)
- HSPH1 (heat shock protein family H (Hsp110) member 1)
- CFH (complement factor H)
- RFX1 (regulatory factor X1)
- C6orf62 (chromosome 6 open reading frame 62)
- POLD4 (DNA polymerase delta 4, accessory subunit)
- BNC2 (basonuclin zinc finger protein 2)
- CLN3 (CLN3 lysosomal/endosomal transmembrane protein, battenin)
- SQLE (squalene epoxidase)
- AMZ2 (archaelysin family metallopeptidase 2)
- CASKIN2 (CASK interacting protein 2)
- C5 (complement C5)
- PODNL1 (podocan like 1)
- HEBP1 (heme binding protein 1)
- PLS3 (plastin 3)
- PTMA (prothymosin alpha)
- ERLIN1 (ER lipid raft associated 1)
- SRC (SRC proto-oncogene, non-receptor tyrosine kinase)
- HLTF (helicase like transcription factor)
- PODXL (podocalyxin like)
- PLXNB1 (plexin B1)
- SPPL2B (signal peptide peptidase like 2B)
- SOD2 (superoxide dismutase 2)
- DNAJC4 (DnaJ heat shock protein family (Hsp40) member C4)
- PLXNA1 (plexin A1)
- AP1M2 (adaptor related protein complex 1 subunit mu 2)
- PTK2B (protein tyrosine kinase 2 beta)
- SYNGR3 (synaptogyrin 3)

Down-regulated or lower (15):
ANGEL2 CCL18 COPS7B COPS8 DSN1 EI24 FOXM1 IGF2R IMPDH1 ODR4 P4HA2 TMCO1 ZNF821 ZWINT ZXDB

Gene set: CPC007 HT29 6H-t5247673-10.0
